Silenced gene: KIAA1191
Species: Homo sapiens
Database: CM4AI KOLF21J CRISPRi Gene Perturbation Atlas, Harmonizome

Up-regulated genes (227):
TCF21, HSPB7, KCNJ1, CHRDL2, H3C13, UCP2, OVCH2, PGA5, TECRL, LOC124905976, GPR149, TBC1D28, CCL24, TEX35, GPR55, RNF222, TLR1, ANXA10, TTC23L, SPNS2, PTGER2, CES2, KCNV1, C11orf91, RBBP8NL,
ITIH2, PRTN3, MAGED4, GOLGA6A, LIPH, VPS29, INTS8, IL12RB1, FATE1, GPR83, SERPINE1, OTOF, THPO, UBE2C, ARMC12, MSX1, RASL10A, ZNF584, CLDN23, IGIP, CHI3L2, CDH5, CCDC13, LOX, PARVG,
C9orf57, SLC2A5, LAMTOR4, FRK, TMPRSS4, TPSG1, ZNF541, OCM2, HSF2, EFCAB10, SOWAHB, AKR1C8, PAPOLB, ASPG, PRR14L, SOAT2, DEFB109B, HLA-DRB5, MSR1, PRPSAP1, BPIFC, PKHD1L1, CCDC38, LMO1, SPACA3,
WAPL, MYF6, TRAPPC5, ANKRD53, PSD2, CASKIN1, LASP1, PLGLB2, DUXB, OIT3, CFAP141, OR1A1, POLG, ASCL3, SLC35G6, TNNI1, XKR3, OR52N5, FAM167A, SNX11, UCN, LOC102724877, HSD3B7, ZNF257, ODC1,
OTOS, ALDH8A1, MMP12, MR1, GPRASP3, NOP2, HPX, CYP4B1, LOC124902436, ZNF492, KCNQ3, RBBP9, GPR85, SLCO4A1, FOLR1, MMEL1, NLRP14, ZNF888, ATP5ME, ADAM29, BATF, KLHL10, ELOB, HMGB4, FAIM2,
PTGS2, KBTBD7, CD79A, SPTBN5, H2BC1, RNF41, CAPS, TCAP, FSHR, AKR7A3, ATP5F1B, UNC93A, PROKR2, LIMS3, CHRND, EBF3, PCDHA6, CRISPLD2, HPR, CNGB1, GJD4, PHF24, OR9Q1, OR56B4, POLR2M,
TMPRSS11D, MOCS2, CTRB1, B3GNT8, CXCL1, LANCL3, TMEM276-ZFTRAF1, TLR4, EXTL1, RFX5, CFAP299, HTR6, CLEC19A, CHRM4, CALHM1, PITPNM2, DNAAF11, MT1X, MEIOSIN, MILR1, BBLN, ZNF766, CFAP45, KCNA5, PF4V1,
RNF39, FOXRED1, TUBA3D, NEU4, SLC35G5, TMEM31, KCNA7, ITGAL, POU5F2, GSTT4, ULBP3, WNT7A, SLC12A3, NR0B1, CX3CL1, CLCN1, BNIP5, CASP4, PSMD11, SUDS3, COLEC10, FGF6, SSTR1, NAT16, ZDHHC11B,
PSTPIP1, WDR93, DUSP28, PAX6, LAMB4, PPP1R3C, MFAP5, ADAM18, ESR1, ZNF154, TEX10, PGF, POPDC2, KCNJ16, ZPBP, TRIB3, STING1, VTN, PRSS53, GCSAML, PTPN11, PCDHA13, CPLANE2, CXorf58, PDE7B,
DMRT1, FBXO33
